Gene list: PRKAA2 knockdown 96h HA1E
Species: Homo sapiens
Database: Enrichr library L1000 Kinase and GPCR Perturbations
Set type: genes differentially expressed after knockdown, knockout, mutation or overexpression of the named gene
Resource: https://clue.io/

Up-regulated or higher (300):
RB1, NF1, OR7A17, HDAC9, CLPX, SLC43A1, DNAJC15, EPM2AIP1, AK1, LOC440792, PLAAT1, PRSS53, SCN2B, ZNF671, IREB2, GART, GPR25, POU6F2, PPARD, SEMA3A, HNF1A, MTNAP1, SCYL3, KCNC3, GABRG3,
GABRQ, RARS2, HLA-A, ALX4, LOC100130331, SHH, TTC21B, PARP3, ZNF528, QTRT1, LIPF, HGC6.3, TAS2R4, PCDHB6, OR7E156P, CCDC198, MVK, CDK5RAP1, RABGAP1, DEFB126, GDAP1, KHNYN, LPAR2, LGALS13, CNOT4,
NF2, FAHD2A, KHDC4, ZFP69B, SREK1IP1, CATSPERB, TMEM144, NPHP4, LYPLA2P1, NYX, ZNF287, EDC3, SLC18A3, TRIM24, PCBP3, CDH22, ADCYAP1R1, LOC100507630, COG2, POLR2J4, MAGEL2, INPP5B, SLC19A2, JCAD, MKRN7P,
BRDT, EIF2B5, CARMIL1, ARHGAP35, ARFRP1, ISL1, B3GAT1, ATP8B3, DNAJC4, AQP6, ZNF550, MCF2L-AS1, BRF1, NR4A3, RMND5A, SYN3, LINS1, LDAF1, MLL4, TMEM80, OSBPL2, TSPAN2, EPYC, SMCHD1, SNX19,
KMT2D, KRT32, TNPO2, TOMM22, SPAG11B, SPTBN5, MTAP, PCDHA10, PSMB2, MPL, ARSD, KLF10, IL21, LAS1L, ZNF688, MBL1P, GLP1R, BMP6, ERC2-IT1, DRICH1, LPL, CPNE7, LOC57399, AJAP1, RAB6A,
MEP1B, AVP, OGDH, DKC1, KLHL21, TAF4, AURKAIP1, SP2, ZNF343, CELA3B, PSPN, HNF4A, GPX5, NBR2, OAZ2, CCR3, GOLGA8G, MAPK13, SLC5A4, TAF7L, GALR2, MOG, TMED7, TSC2, ASIC4,
TLL2, TSSK1B, MYH15, CATSPERG, HLA-DRB6, TNP2, RAB3GAP1, AFF3, CUZD1, ANO1, CRIP1, AKAP7, CADM3, CLDN14, DLGAP2, DUX4L8, SLC44A1, INSL6, FAS, PVT1, ADAM20, HCRTR1, TAS2R13, OPN1SW, PHEX,
TTPAL, ZNF224, SLC18A1, SPTLC2, MROH7, KEAP1, RAB3A, KCNMA1, OXCT2, INO80D, BEX4, SLC66A3, LATS1, DNAJB14, CPA1, DHX57, PRIM2, SETD3, CELA2A, PLEKHA2, H2BC15, LOC100506162, KLF17P1, PAX1, SLC5A1,
POLG, PHLDA3, TRBC2, CHRNB3, EVI5, DLEU1, PCDHGA9, RPE65, MRPS11, KIT, CD40LG, MCF2, TULP2, ZXDC, IDS, ZNF839, DDX28, ETV6, MLNR, CRACDL, TACR3, WDR25, CDKN2B, KLHL1, DNASE2B,
PIK3R3, NOTCH3, L3MBTL1, AFG2B, ULK4, CD53, FLJ20712, TTLL5, KCNA10, CDK3, NOP14-AS1, TEX13A, VIPAS39, ZMAT5, HK2, CRYBA4, YY2, XAB2, ZNF638, SORBS2, ADAMTS6, BGN, HTR3B, MAN2A2, SSUH2,
TLR3, ZCCHC4, CSTA, ZSCAN2, SSX5, NHLH1, NR1H4, PDE9A, CCNK, CAMK2B, GRIK5, SMPD3, ASGR1, YIPF5, KLHL35, THRA, HES2, PRAMEF12, RNLS, MFAP1, CDKN2A-AS1, DIMT1, CHD2, TRIM46, BCL2,
SNCG, PHACTR1, PATZ1, KIAA0087, GCGR, SFRP5, HAB1, MUL1, SLC6A11, ZNF586, SNAI2, ADAM8, STEAP4, DHX16, NOX5, PDCD1, KLHL29, CYLC1, S1PR2, MALT1, AVPR2, ZNF234, C19orf73, CRYGB, MINAR1

Down-regulated or lower (300):
TXNDC9, NOVA1, CHRD, TBC1D22B, PTEN, RIOK3, THAP12, OR12D2, NUP160, CD58, PCDHA9, HELLS, PPME1, DOLPP1, WDFY3, ACAT2, KIAA0586, CABP5, POLR3F, CUL7, PTS, ADARB1, CHRNA6, LOC730227, RPL5,
PLXDC1, DNPH1, VSIG10, CDC20, RABGGTA, SIL1, CUL5, SRSF7, CLCN5, ARSB, TCF7L1, HOXB5, RALYL, SPOCK1, WWP2, PACS2, PGCKA1, GPBP1L1, QTMAN, SEMA4F, STK11, PKNOX2, OR1F2P, SNORA21, ZNF142,
GPR45, SUZ12, PHF8, SMC1A, FLJ21369, FNTA, ITGAE, TRIM16, UBAP2, BAK1, GATB, PHF1, INTS9, AMZ2, SLC39A1, MMS19, SNX17, NBAS, SLC13A4, ATP2C1, ATG14, RRP15, DCLRE1B, TBCB, CENPI,
RIT2, GRM5, RDX, DRD1, RRN3P1, CDC25C, R3HCC1L, PBLD, LORICRIN, ZNF212, SUSD5, ARPC5, UTY, IL17A, FSCN1, GDPD2, TBX5, FAM149A, KIFC3, SUGP1, ZNF362, FOLR2, GCAT, DPH5, TBX19,
ZNF460, CARS1, NLE1, ZKSCAN3, LARS2, SCAF11, NUBPL, ANXA2, DNA2, LOC100507164, ANKRD2, CALR, STON1, NAP1L4, CCN1, ATMIN, ACOT13, RRAGB, GMEB2, OSM, SEMA4G, FLRT1, MRPS10, LENEP, ATG12,
APBA3, MVP, PRKRA, SYNGR1, CDHR1, PPP2R3A, RPP30, POLR3E, TIMM50, TSC22D4, PARG, PIN4, NME7, TENT4A, NMRK2, S100B, MARCHF1, LOC729164, NR0B1, LOXL2, NUDCD3, PEX16, NSD3, HGSNAT, CENPA,
TIMP1, EIF3F, HABP4, H2AC4, CCT5, SIRT5, ZMIZ1, SYNJ1, RND3, LRCH1, TXNRD3, HSP90AA1, ZNF76, CCT7, FAM106A, PFDN1, DIAPH1, MRM3, CSTF2T, CNGA1, PEA15, EXOSC4, TSPAN4, KLHL25, THAP7,
NIP7, IGLV6-57, CIZ1, USP19, TNXB, MMP25, SORCS3, AKAP11, CDC45, XRCC1, GIPR, ZNF675, TBX6, ITGB5, TFAM, MMP24, PPP4R3B, CUX2, SCN1B, WRN, C2CD5, GNAI2, FAM66D, EPB41L2, HIF3A,
OPA1, BLTP2, LGALS13, MDH1, PIKFYVE, SLC67A1, IL7, PSG1, POLR2I, GLRX2, CTF1, EIF2S1, KIR3DL3, NRF1, BMP8B, MTREX, KIFC1, COG4, PHAF1, SOX5, CRYZ, TCF3, LETM1, DDX3X, TSSC4,
SMAD6, XCL1, GINS2, ANKRD11, PFKFB3, SF3B4, PKD2L2, KCTD7, PAX3, LMCD1, DNAJA4, SLC38A1, ADORA1, EXD2, IFNG, ALLC, DHRS12, ASMT, KCTD3, CDR2L, ACTR1A, PARP2, SH2B2, HBD, IBTK,
CPN1, RUFY3, CA10, MYO9A, CSK, CTDP1, ATP9B, KCNA6, SLC4A1, POLR1B, NCLN, TDP2, KIAA0319, PER1, TBL3, TMC7, PACSIN3, IQSEC2, BMP4, LSM14A, ZFTA, ERCC6L, SPTLC1, PCNA, FTCD,
FYN, MTSS2, GJA1, CAV1, SNRPB2, IST1, C1QL1, AGFG1, SLC22A13, CACNG1, INTS3, ENG, SNAPC2, ST8SIA2, PPA2, TMEM127, PATJ, LAX1, FZD7, TBXAS1, ZIC4, PTGDR, PAFAH1B2, OTOF, BTRC
